# BRD-K61175124_-666_MCF7_6.0_h_10.0_um

Organism: Homo sapiens
Source: Harmonizome dataset LINCS L1000 CMAP Signatures of Differentially Expressed Genes for Small Molecules
Set type: small molecule perturbation
Association: gene-small molecule associations by differential expression of gene following small molecule perturbation
Measurement: gene expression by L1000 assay

Increased expression (48):
ASNS, ASS1, ATF3, BASP1, CD24, CEMIP, COL9A3, CXCL8, CYP1B1, DDIT4, DHRS2, DNAJB9, FADS1, FASN, FBP1, FKBP14, FNDC3B, GCH1, HMGCS1, IDI1, INSIG1, KLF2, KLF6, KLF9, LDLR,
MBNL2, MSMO1, MYC, NEAT1, NEBL, NFIL3, PCK2, PDZK1IP1, PER1, PROM1, PSAT1, RNF167, S100A8, S100P, SCD, SIK1, SLC7A11, SQLE, TAF1D, TFF1, THBS2, TSC22D3, UCP2

Decreased expression (14):
- 1060P11.3
- A2M (alpha-2-macroglobulin)
- C1S (complement C1s)
- CD44 (CD44 molecule (IN blood group))
- CLEC2B (C-type lectin domain family 2 member B)
- COCH (cochlin)
- HOPX (HOP homeobox)
- KRT5 (keratin 5)
- MFHAS1 (multifunctional ROCO family signaling regulator 1)
- NELL2 (neural EGFL like 2)
- NME4 (NME/NM23 nucleoside diphosphate kinase 4)
- PTDSS1 (phosphatidylserine synthase 1)
- SELENOP (selenoprotein P)
- XCL1 (X-C motif chemokine ligand 1)
